# CP-55940

Organism: Homo sapiens
Source: Enrichr library LINCS L1000 Chem Pert Consensus Sigs
Set type: genes differentially expressed after treatment with a drug or compound
Resource: https://maayanlab.cloud/sigcom-lincs/#/Download

Up-regulated or higher (247):
A2M, ABHD2, ABL1, ACAT2, ADAM28, ADGRF5, ADM, AGBL5, AGR2, AHSP, AKAP12, AKR1B10, ALCAM, ALDH1A1, ALDOA, ANGPT2, ANGPTL4, ANKRD28, ANXA6, ARG2, ARHGEF2, ASNS, ATP2A2, BAD, BASP1,
BMP2, BMP7, BRD4, C1QB, CACNA1A, CBS, CCDC86, CCL20, CD55, CDH1, CDH5, CFDP1, CH25H, CHP1, CHST2, CHSY1, CKAP4, CLDN7, CLTB, COL6A3, COLGALT2, COXFA4L2, CRIP2, CRISPLD2, CSGALNACT1,
CSNK1E, CTSE, CXADR, CXCL14, CXCL8, CXCL9, CYFIP2, DBN1, DDIT4, DDX3Y, DIO2, DMBT1, DUSP5, E2F2, EDNRA, EIF1AY, ENO2, EPHB6, ERG, ETS2, EXOSC4, F2RL1, FABP4, FABP5, FABP7,
FCGBP, FGF14, FJX1, FN1, FNDC3B, FOSL1, FRZB, FTH1, FZD10, GALNT10, GAS7, GCH1, GCNT3, GJA1, GNAS, GNG11, GNG7, GOLIM4, GPATCH8, GSTT1, GUCY1A1, HBB, HBEGF, HEY1, HMGA2,
HMGCS1, HMOX1, HOMER1, HOPX, HS2ST1, HSD17B2, ICAM1, ID1, IGF2BP3, IGFBP4, IL1R2, IL24, ING2, INSIG1, ISG20, ITPR3, JCHAIN, JMJD6, KANK2, KCNK3, KDM5D, KIT, KLF11, KLF5, KRT13,
KRT18, KRT19, LGALS4, LIPG, LMNB1, LTBP1, LXN, LYZ, MAGEA3, MAGEA6, MALL, MAN1A2, MAOA, MAP7, MARCKSL1, MBOAT7, MGAT4B, MGLL, MICAL2, MLPH, MMP11, MOXD1, MSMO1, MSX1, MT3,
MTCL1, MYC, MYH10, MYH11, NAMPT, NDRG1, NEBL, NEDD9, NEFM, NETO2, NGRN, NOL3, NOX4, NPAS2, NPTX2, NT5E, NTRK2, OLFM1, PAMR1, PCDH9, PCOLCE2, PDE4D, PDIA3, PERP, PFKFB3,
PFKL, PFKP, PHKA1, PLAT, PODXL, PPOX, PPP4R1, PTP4A1, PTTG1, RAB25, RABGAP1L, RGS4, RGS5, RNASET2, RPS4Y1, RUBCNL, S100P, SEC14L1, SEL1L3, SEMA5A, SFTPA2, SFTPD, SH2B3, SIK1, SLC26A2,
SLC2A1, SLC7A1, SLC7A5, SLCO4A1, SMAD3, SOBP, SPAG4, SPINT2, SPOCK2, SPRR3, SPRY1, SPRY2, SPRY4, SRGN, SRPX, STC1, STK10, STX1A, SV2A, SV2B, SYT17, TACC2, TAF15, TCIM, TFF3,
TFRC, TGM2, THBD, TIMM9, TIMP4, TMEM100, TMEM158, TNFRSF21, TNIP1, TNNC1, TOMM20, TOR1A, TSPAN13, UBE2E3, VEGFA, VLDLR, VWF, WIPI1, XYLT1, ZBTB38, ZEB1, ZMYND8

Down-regulated or lower (238):
ACOX2, ADH1B, ADIRF, AHR, AKAP1, ALG8, AMIGO2, AMOTL2, ANXA1, ANXA2, ASRGL1, ATMIN, ATP5MF, ATP6V1B1, ATP6V1D, AUTS2, AZGP1, BBOX1, BLNK, BPTF, BST2, C7, CALD1, CALHM2, CALR,
CAPN2, CARMIL1, CAV2, CCL17, CCN1, CD200, CDC42EP3, CDH2, CDS1, CERS2, CFAP20, CFB, CFI, CHI3L1, CHN2, CHST15, CITED2, CLDN10, CLNS1A, CLU, COBLL1, COG2, COMP, COMT, COPS5,
COQ9, CRABP2, CSAD, CSRP2, CXCL5, CYB5R2, CYP1B1, DAB2, DAPK1, DAZAP2, DCAF10, DENND4C, DEPTOR, DIXDC1, DMD, DNAJA3, DNTT, ECHDC2, ECHDC3, EGF, ENPP2, EPHX1, ERBB4, ERGIC3, FIS1,
GABARAPL2, GADD45B, GALNT6, GAS1, GATA6, GATM, GHITM, GLG1, GOLGA7, GPR88, GRHPR, HBP1, HDHD5, HNMT, HOXC4, HOXC6, HPGD, HPSE, HSPA8, ID4, IFI44L, IFIT1, IFIT3, IFITM2, IFITM3,
IGFBP2, IKZF1, IL13RA1, IL18, IPO13, JADE3, KAT6B, KAZN, KCTD12, KIF18A, KIF20A, KLK10, KLK5, KLK6, LGALS3, LGR4, LIMA1, LPAR6, LUC7L3, MAFB, MAL, MAMLD1, MDFIC, MEIS2, MFAP1,
MKNK1, MPHOSPH8, MPPED2, MSMB, MTAP, MTUS1, MYBL1, MYO5C, NAT1, NDP, NDUFB8, NPIPA1, NPRL2, NRIP1, NUBPL, OAT, OPHN1, PAK1, PALMD, PARK7, PBLD, PBX1, PDGFC, PEG10, PENK,
PGAM1, PIK3C2B, PILRB, PKD2, PLA2G4A, PLEKHF2, PLXNB2, PPDPF, PPM1D, PRRG1, PSD3, PSMB8, PSTPIP2, PTGER4, QKI, RAC2, RBPMS, RCBTB2, REG3A, RGL1, RIN2, RIPOR2, RNASE1, RNF13, RNFT1,
RPL10, RRS1, RSRP1, S100A10, S100A8, SAR1B, SCAF11, SCML1, SEMA3C, SERPINA3, SERPINA5, SHTN1, SIGMAR1, SLC16A4, SLC1A3, SLC27A2, SLC31A2, SLCO3A1, SMC1A, SOX11, SOX9, SPINK1, SRC, SRSF1, SS18L1,
SST, ST18, ST6GAL1, ST6GALNAC5, STAT6, STK38L, SUPT4H1, TBC1D12, TCTA, TFEC, TIMP3, TKTL1, TLE4, TMBIM4, TNFSF10, TOB1, TOX3, TPD52L1, TPM2, TRAM1, TRAPPC8, TRIB2, TSC22D2, TSEN2, TSPAN8,
TWIST1, UBL5, VCAM1, VPS28, WASHC4, WNT5A, ZDHHC6, ZKSCAN1, ZNF264, ZNF430, ZNF586, ZNF652, ZNF91
